Set: Tetracycline (hydrochloride)_Panc 03.27
Species: Homo sapiens
Database: Harmonizome dataset Tahoe Therapeutics Tahoe 100M Perturbation Atlas
Description: Tetracycline (hydrochloride) perturbation in Panc 03.27 cell line (Tahoe Therapeutics)
Set type: drug perturbation
Association: gene-drug perturbation associations by differential expression of gene following drug perturbation
Measurement: gene expression by RNA-seq

Increased expression (100):
- ITGA2 (integrin subunit alpha 2)
- LAMA4 (laminin subunit alpha 4)
- DCBLD2 (discoidin, CUB and LCCL domain containing 2)
- MUC4 (mucin 4, cell surface associated)
- LAMC2 (laminin subunit gamma 2)
- LDHA (lactate dehydrogenase A)
- MACF1 (microtubule actin crosslinking factor 1)
- MAML2 (mastermind like transcriptional coactivator 2)
- LAMB3 (laminin subunit beta 3)
- ITGB1 (integrin subunit beta 1)
- ANXA2 (annexin A2)
- MKI67 (marker of proliferation Ki-67)
- ERRFI1 (ERBB receptor feedback inhibitor 1)
- RUNX1 (RUNX family transcription factor 1)
- YWHAZ (tyrosine 3-monooxygenase/tryptophan 5-monooxygenase activation protein zeta)
- ASPH (aspartate beta-hydroxylase)
- PLAT (plasminogen activator, tissue type)
- ENO1 (enolase 1)
- IL1RAP (interleukin 1 receptor accessory protein)
- BCAR3 (BCAR3 adaptor protein, NSP family member)
- RPS3 (ribosomal protein S3)
- PGK1 (phosphoglycerate kinase 1)
- SYNGAP1 (synaptic Ras GTPase activating protein 1)
- KRT18 (keratin 18)
- EGFR (epidermal growth factor receptor)
- SMC4 (structural maintenance of chromosomes 4)
- ADGRF1 (adhesion G protein-coupled receptor F1)
- PLAU (plasminogen activator, urokinase)
- PLOD2 (procollagen-lysine,2-oxoglutarate 5-dioxygenase 2)
- PLAUR (plasminogen activator, urokinase receptor)
- DLG1 (discs large MAGUK scaffold protein 1)
- VCL (vinculin)
- MUC16 (mucin 16, cell surface associated)
- SLTM (SAFB like transcription modulator)
- MYO6 (myosin VI)
- NRIP1 (nuclear receptor interacting protein 1)
- FLNB (filamin B)
- KIF13B (kinesin family member 13B)
- CDC42BPA (CDC42 binding protein kinase alpha)
- ANLN (anillin, actin binding protein)
- PCLO (piccolo presynaptic cytomatrix protein)
- MTAP (methylthioadenosine phosphorylase)
- FRMD5 (FERM domain containing 5)
- ITGA6 (integrin subunit alpha 6)
- SVIL (supervillin)
- SPATS2L (spermatogenesis associated serine rich 2 like)
- C3 (complement C3)
- ERC1 (ELKS/RAB6-interacting/CAST family member 1)
- ASAP2 (ArfGAP with SH3 domain, ankyrin repeat and PH domain 2)
- DSG2 (desmoglein 2)
- ARHGEF28 (Rho guanine nucleotide exchange factor 28)
- PTPN14 (protein tyrosine phosphatase non-receptor type 14)
- HIVEP3 (HIVEP zinc finger 3)
- MT2A (metallothionein 2A)
- RNF213 (ring finger protein 213)
- SPTBN1 (spectrin beta, non-erythrocytic 1)
- EFNA5 (ephrin A5)
- PRAG1 (PEAK1 related, kinase-activating pseudokinase 1)
- ETV6 (ETS variant transcription factor 6)
- KRT19 (keratin 19)
- TACSTD2 (tumor associated calcium signal transducer 2)
- SIPA1L3 (signal induced proliferation associated 1 like 3)
- FAM3C (FAM3 metabolism regulating signaling molecule C)
- PTPN12 (protein tyrosine phosphatase non-receptor type 12)
- GBE1 (1,4-alpha-glucan branching enzyme 1)
- NRP1 (neuropilin 1)
- DDIT4 (DNA damage inducible transcript 4)
- ITGB4 (integrin subunit beta 4)
- EZR (ezrin)
- ARHGAP5 (Rho GTPase activating protein 5)
- UACA (uveal autoantigen with coiled-coil domains and ankyrin repeats)
- FHIT (fragile histidine triad diadenosine triphosphatase)
- APP (amyloid beta precursor protein)
- TPI1 (triosephosphate isomerase 1)
- CSDE1 (cold shock domain containing E1)
- OSBPL3 (oxysterol binding protein like 3)
- DLC1 (DLC1 Rho GTPase activating protein)
- CSNK1A1 (casein kinase 1 alpha 1)
- MYOF (myoferlin)
- RASAL2 (RAS protein activator like 2)
- ZC3HAV1 (zinc finger CCCH-type containing, antiviral 1)
- TPM4 (tropomyosin 4)
- CD59 (CD59 molecule (CD59 blood group))
- ITGBL1 (integrin subunit beta like 1)
- HNRNPU (heterogeneous nuclear ribonucleoprotein U)
- ANXA11 (annexin A11)
- NAV2 (neuron navigator 2)
- DOCK5 (dedicator of cytokinesis 5)
- LPP (LIM domain containing preferred translocation partner in lipoma)
- B2M (beta-2-microglobulin)
- PLK2 (polo like kinase 2)
- DIAPH3 (diaphanous related formin 3)
- ASAP1 (ArfGAP with SH3 domain, ankyrin repeat and PH domain 1)
- CTNNB1 (catenin beta 1)
- INPP4B (inositol polyphosphate-4-phosphatase type II B)
- ZBTB20 (zinc finger and BTB domain containing 20)
- WAPL (WAPL cohesin release factor)
- ENOSF1 (enolase superfamily member 1)
- CTNND1 (catenin delta 1)
- ZMYND8 (zinc finger MYND-type containing 8)

Decreased expression (100):
- GAPDH (glyceraldehyde-3-phosphate dehydrogenase)
- PABPC1 (poly(A) binding protein cytoplasmic 1)
- ACTG1 (actin gamma 1)
- RPL35A (ribosomal protein L35a)
- RPS6 (ribosomal protein S6)
- POTEF (POTE ankyrin domain family member F)
- HSP90AB1 (heat shock protein 90 alpha family class B member 1)
- PTMA (prothymosin alpha)
- RPS15 (ribosomal protein S15)
- TMSB4X (thymosin beta 4 X-linked)
- EIF1 (eukaryotic translation initiation factor 1)
- IGFBP3 (insulin like growth factor binding protein 3)
- RPS23 (ribosomal protein S23)
- RPLP1 (ribosomal protein lateral stalk subunit P1)
- HSP90B1 (heat shock protein 90 beta family member 1)
- RPS19 (ribosomal protein S19)
- RPL8 (ribosomal protein L8)
- LY6E (lymphocyte antigen 6 family member E)
- EMP1 (epithelial membrane protein 1)
- RPL23 (ribosomal protein L23)
- RPL34 (ribosomal protein L34)
- RPS8 (ribosomal protein S8)
- KRT7 (keratin 7)
- KRT8 (keratin 8)
- RPL28 (ribosomal protein L28)
- TAPBP (TAP binding protein)
- PCBP2 (poly(rC) binding protein 2)
- HSPA5 (heat shock protein family A (Hsp70) member 5)
- ABTB2 (ankyrin repeat and BTB domain containing 2)
- KRT17 (keratin 17)
- RPS5 (ribosomal protein S5)
- TSC22D2 (TSC22 domain family member 2)
- UBC (ubiquitin C)
- RPS21 (ribosomal protein S21)
- VEGFA (vascular endothelial growth factor A)
- RAB7A (RAB7A, member RAS oncogene family)
- RPS13 (ribosomal protein S13)
- P4HB (prolyl 4-hydroxylase subunit beta)
- ATP5F1B (ATP synthase F1 subunit beta)
- G0S2 (G0/G1 switch 2)
- BRD2 (bromodomain containing 2)
- RPS14 (ribosomal protein S14)
- S100A10 (S100 calcium binding protein A10)
- SRSF3 (serine and arginine rich splicing factor 3)
- FXR1 (FMR1 autosomal homolog 1)
- BIRC3 (baculoviral IAP repeat containing 3)
- LOC102724023 (glutamine amidotransferase class 1 domain containing 3B)
- RPL37 (ribosomal protein L37)
- ARID4B (AT-rich interaction domain 4B)
- RPL32 (ribosomal protein L32)
- ASTN2 (astrotactin 2)
- PPDPF (pancreatic progenitor cell differentiation and proliferation factor)
- RPS29 (ribosomal protein S29)
- DEK (DEK proto-oncogene)
- LOC112694756 (uncharaterized LOC112694756)
- RPS11 (ribosomal protein S11)
- RND3 (Rho family GTPase 3)
- RPS24 (ribosomal protein S24)
- RPL11 (ribosomal protein L11)
- PPP2R2A (protein phosphatase 2 regulatory subunit Balpha)
- NAP1L1 (nucleosome assembly protein 1 like 1)
- INTS6 (integrator complex subunit 6)
- EEF2 (eukaryotic translation elongation factor 2)
- IGF2BP2 (insulin like growth factor 2 mRNA binding protein 2)
- RPL30 (ribosomal protein L30)
- ASH1L (ASH1 like histone lysine methyltransferase)
- GPBP1 (GC-rich promoter binding protein 1)
- RPL39 (ribosomal protein L39)
- HLA-B (major histocompatibility complex, class I, B)
- BBX (BBX high mobility group box domain containing)
- CCND1 (cyclin D1)
- TMOD3 (tropomodulin 3)
- NEDD9 (neural precursor cell expressed, developmentally down-regulated 9)
- HMGA1 (high mobility group AT-hook 1)
- ATF3 (activating transcription factor 3)
- BTG1 (BTG anti-proliferation factor 1)
- DSTN (destrin, actin depolymerizing factor)
- LUC7L3 (LUC7 like 3 pre-mRNA splicing factor)
- PELI1 (pellino E3 ubiquitin protein ligase 1)
- UGCG (UDP-glucose ceramide glucosyltransferase)
- HSP90AA1 (heat shock protein 90 alpha family class A member 1)
- YBX1 (Y-box binding protein 1)
- HERC4 (HECT and RLD domain containing E3 ubiquitin protein ligase 4)
- RPL5 (ribosomal protein L5)
- RPLP2 (ribosomal protein lateral stalk subunit P2)
- RPS20 (ribosomal protein S20)
- RPS16 (ribosomal protein S16)
- PARP8 (poly(ADP-ribose) polymerase family member 8)
- B4GALT5 (beta-1,4-galactosyltransferase 5)
- TAF1D (TATA-box binding protein associated factor, RNA polymerase I subunit D)
- RPS4X (ribosomal protein S4 X-linked)
- ANKRD33B (ankyrin repeat domain 33B)
- CANX (calnexin)
- BHLHE40 (basic helix-loop-helix family member e40)
- SEPTIN7 (septin 7)
- GGNBP2 (gametogenetin binding protein 2)
- NFKB1 (nuclear factor kappa B subunit 1)
- NPR2 (natriuretic peptide receptor 2)
- TIPARP (TCDD inducible poly(ADP-ribose) polymerase)
- ERC2 (ELKS/RAB6-interacting/CAST family member 2)
